GSE202434,GSE202438 2 V 1 TALAZOPARIB HUMAN
Homo sapiens, Enrichr library RummaGEO DrugPerturbations 2025

Study: GSE202434, GSE202438
Set type: genes differentially expressed after treatment with a drug or compound
Resource: https://rummageo.com/

Up-regulated or higher (431):
A4GNT, AAMDC, ABR, ACD, ACOT13, ACTL6A, ADGRG6, ADORA2B, AFAP1L2, AFDN, ALDH1A3, ALDH4A1, ANAPC16, ANAPC7, ANXA4, ANXA7, AP4M1, APLP1, ARHGEF6, ARL3, ARL4C, ARL6IP4, ARL6IP6, ARNT2, ARRB1,
ARSJ, ASCC1, ASXL1, ATL3, ATP5MG, ATP5MK, ATP5PD, ATP6V1E1, ATP8B3, B3GNT5, B4GALNT4, BAIAP2L1, BASP1, BBS4, BCL10, BCL7C, BICRAL, BMERB1, BPGM, BTNL9, BUB1B, BUB3, C3orf52, C6orf89, CALCOCO2,
CAPNS1, CAPZB, CARHSP1, CARS1, CASP3, CCDC107, CCDC150, CCDC88B, CCL2, CCNDBP1, CCNL2, CD164, CD59, CD9, CD99L2, CDC40, CDCA7, CDH2, CDKN2C, CDPF1, CENPVL3, CENPW, CFH, CHMP2A, CHST15,
CIB2, CISD1, CITED4, CKB, CLIC1, CLN3, CLTA, CLVS2, CNDP2, CNPY3, COL21A1, COL5A2, COPS5, COX7A2, CPQ, CRABP2, CREB3L4, CRK, CTBS, CTPS1, CTSH, CTTN, CYB5R2, CYFIP1, CYP2R1,
DAZAP1, DBNDD2, DCLRE1A, DDAH2, DDX39B, DDX50, DECR1, DGKD, DHFR, DHX32, DIRAS1, DKK1, DNAJC8, DNAJC9, DNMBP, DZIP3, ECE1, ECHDC1, EEIG1, EEPD1, EFHC1, EGFLAM, EID2B, ELFN1, ELOVL5,
EMB, ERAP1, ERLIN1, ETS2, EZR, F8A1, FADS2, FANCA, FANCI, FARP1, FBXO10, FBXO17, FBXO27, FHL2, FOXC2, GABARAP, GALNS, GCNT2, GDE1, GDF10, GNA12, GNG5, GPRIN2, GSTO1, GTF2H5,
GTF3A, HABP4, HDAC9, HEBP2, HEXA, HFE, HIF1AN, HLA-E, HMGA2, HMGB2, HMGCL, HMGN1, HMGN2, HNRNPF, HNRNPH2, HOXB3, HOXB5, HOXB6, HPS1, HSFX1, HYLS1, ID1, IDH2, IFFO2, IFIT1,
IFT22, IL17RB, ITGB5, ITM2B, JAM3, JPT1, JRK, KATNA1, KCNMA1, KIAA0319L, KIF3C, KIFC1, KRT18, LAGE3, LAMTOR1, LHFPL6, LIPG, LRRC51, LXN, LYST, M6PR, MAGT1, MALL, MARVELD1, MCM3,
MCM5, MCTS1, MDH1, MED29, MELK, METAP2, MEX3D, MFSD11, MICB, MLF1, MMP2, MMP24OS, MMUT, MRPL20, MRPS16, MTG1, MTOR, MTRES1, MVP, MYH10, MYO6, MYPN, NAGA, NCAPG2, NCOA4,
NFKBIA, NGEF, NGRN, NHLRC2, NIPSNAP2, NIT2, NPBWR1, NT5DC1, NT5E, NTAN1, NUP98, NXPH2, OCLN, OCRL, OMA1, ORMDL2, OSBPL10, OSTM1, PAF1, PARK7, PARP6, PCBD1, PCDHGA5, PDK2, PDLIM1,
PDZD11, PERP, PGAM4, PGAP2, PHF1, PIK3CB, PIP4P2, PKIA, PLAC8, PLAU, PLBD1, POPDC1, POTEF, PPARG, PPCS, PPIL1, PPL, PPP1R11, PPP2R5D, PRMT2, PRPS1L1, PRR13, PRSS23, PSMD13, PTPRH,
PWWP3A, RAB11A, RAB5B, RAB7A, RAP2C, RBFA, RBM24, RBM4, RER1, RGL2, RHPN2, RIGI, RIPK1, RIPK4, RIPOR3, RNF130, RNF141, RNF181, ROGDI, RPA3, RPL17-C18orf32, RPL27A, RPL36A, RPP21, RPS20,
RRP36, S100A6, SDC4, SDK1, SEC14L1, SEC22A, SEPTIN10, SERINC1, SERPINB6, SERPINE1, SGPL1, SIRT2, SIRT5, SLC35A5, SLC37A3, SLC60A2, SMAD2, SMAD3, SMAD4, SMAP1, SMIM14, SNAP91, SNX3, SNX9, SOCS2,
SP3, SP8, SPAG5, SPATS2L, SPDL1, SPECC1, SPOCK2, SQOR, SRD5A3, SRSF2, SSH1, ST6GALNAC6, STAT3, STAT5A, STAT5B, STC2, STK11, STK32B, STMN1, STYXL1, SUMF2, SVIL, SYNE2, SYNM, SZRD1,
TACC2, TAF10, TAF11, TAF12, TAF9B, TAFAZZIN, TBC1D12, TBC1D8, TBCB, TCEAL1, TCEAL6, TCF19, TFDP2, TGFBI, TGIF1, THSD4, TIMELESS, TIMMDC1, TINF2, TLCD1, TM7SF2, TM9SF4, TMEM106C, TMEM134, TMEM14B,
TMEM14C, TMEM254, TMEM26, TMEM44, TMEM63B, TMEM9B, TMLHE, TNFAIP1, TNNT1, TOMM5, TP53, TPGS2, TPM1, TPRG1L, TRAF1, TRAM2, TRIM21, TRIM5, TRIO, TRIP10, TRMT2B, TRNAU1AP, TRPA1, TRPC1, TSPAN15,
TSPAN5, TSPYL1, TSTD1, TUBA1A, TXNL4A, TYMS, UBE2Z, ULK2, UQCC2, USP48, VAMP3, VCL, VPS35L, VRK2, WASHC2C, WBP1L, WDR11, WDR76, WWTR1, YKT6, ZBTB5, ZDHHC7, ZNF117, ZNF235, ZNF32,
ZNF365, ZNF43, ZNF436, ZNF518B, ZNF813, ZWINT

Down-regulated or lower (454):
AARS1, ABCA10, ABI3BP, ACLY, ACSL5, ADAM15, ADAM9, ADAR, ADCY1, ADCY7, ADGRE2, ADGRF4, ADGRL2, AGPAT5, AK4, ALDH1B1, ALDH2, AMIGO2, AMOTL1, AP4B1, AQP9, ARFGEF2, ARHGAP36, ARHGEF7, ARIH2,
ARRDC4, ASPNAT, ASS1, ATP1A4, ATPAF1, ATRN, B4GALT1, B4GALT5, BAMBI, BCOR, BET1, BICD2, BRIP1, BST2, CA12, CARM1, CASP1, CBFB, CCDC71L, CCDC88C, CCND1, CD320, CD55, CDC25B, CDC42EP3,
CDCP1, CDH6, CDK14, CELSR3, CEMIP, CEMIP2, CEP41, CHD4, CIITA, CKAP4, CLDN12, CLEC1B, CLMP, CNIH3, CNN3, COA7, COPA, COQ8A, CPA4, CPOX, CREB3L1, CREB3L2, CREG1, CRLS1, CRTAP,
CSE1L, CSNK2A2, CSRNP1, CST4, CSTF1, CTNNB1, CTSC, CXCL8, CXorf38, CYP51A1, DCBLD2, DCP1A, DDB1, DDRGK1, DDX27, DISC1, DNAJA2, DNAJC5, DNMT1, DOCK11, DOCK6, DPYD, DPYSL3, DR1, DUSP6,
DYRK2, EAF1, EDEM1, EEIG2, EFNA5, EFNB1, EGR1, EHD3, EIF2AK4, EIF2S3, ELAVL1, ENTREP3, EPAS1, EPB41L1, EPHA4, EPHB6, ERCC2, EREG, ETV4, EXOC3L2, EXT1, F3, FAM107B, FAM120A, FAM167A,
FAM9B, FAR2, FASTKD5, FBXO41, FERMT1, FGG, FKBP11, FKBP4, FOSL2, FOXF1, FRMD4A, GALNT18, GASK1B, GATA6, GBP2, GCH1, GCLM, GEMIN5, GFPT1, GFPT2, GLB1L2, GLDN, GLG1, GNG11, GNG4,
GNPDA1, GPATCH8, GPCPD1, GPR161, GPR65, GPRC5B, GPRIN3, GPT2, GRPEL1, GSAP, GYG2, GZF1, HAO1, HEG1, HLA-DRB1, HLA-DRB5, HNRNPM, HOOK2, HSD11B1, ID2, IGFBP4, IL24, IL33R, IL7R, ILF3,
INCENP, INHBA, JAG1, KCNT2, KCTD3, KDR, KIAA0586, KIRREL1, KLF5, KRI1, LAMA4, LAMB1, LAMC1, LAMC2, LARGE1, LARP1, LARS2, LASP1, LCLAT1, LFNG, LGALS12, LMO7, LOC102724428, LOX, LRP8,
LRRC8D, LRRN1, LRTM2, LTBP1, LYAR, MANF, MAP4, MAPKAPK2, MARCHF9, MCL1, MEF2D, MEST, METTL13, METTL17, MEX3C, MFSD2A, MGST1, MINDY4, MLKL, MPRIP, MPV17L, MPZL1, MTURN, MTUS1, MUC13,
MYO10, MYOM3, NAMPT, NAV3, NCAM1, NCOA7, NCOR2, NDRG1, NDUFAF5, NECTIN1, NELFCD, NES, NFATC3, NFKBIZ, NHS, NIPAL1, NLRC5, NOLC1, NOP14, NOTCH1, NPC1, NR1H4, NR5A2, NRAS, NUP205,
NUP210, NUP214, OAF, OGFOD1, OSBPL2, OSBPL3, OTUD1, OTULINL, OXA1L, OXSR1, P2RX5, PABPC1, PABPC4, PACC1, PALM2AKAP2, PAQR5, PARP1, PBX1, PCDH7, PCED1B, PCMTD2, PDE4DIP, PDK4, PDLIM5, PECAM1,
PEX5, PFKM, PGM2, PGPEP1, PHGDH, PHLDA3, PHLPP1, PITX1, PJA1, PLAA, PLAT, PLAUR, PLCB1, PLEK2, PLEKHA4, PLIN2, PLPP6, PLTP, PMAIP1, PNKD, PODXL, POLR1B, PPIF, PPP1R15A, PPP3CA,
PPY, PRCC, PRDX5, PRICKLE2, PRKCH, PRNP, PRPF38A, PRPF38B, PRPF4, PRPF8, PSD3, PTDSS1, PTGES, PTGFRN, PTPN1, PXMP2, PYGL, RAB27B, RABGGTB, RAI14, RANBP6, RASSF1, RAVER1, RBM38, RCN3,
RDH10, RGS2, RNASE7, RND3, RNF24, RPL9, RPRD2, RRP1B, S1PR3, SAPCD2, SCAF1, SCAF4, SCARB1, SCN1B, SEC23B, SERPINB9, SERPINF1, SERPINH1, SGK1, SH2D4A, SINHCAF, SIPA1L1, SIPA1L2, SLC12A8, SLC16A1,
SLC1A5, SLC20A1, SLC23A1, SLC25A24, SLC35D1, SLC35E4, SLC38A1, SLC39A14, SLC39A8, SLC41A1, SLC9A9, SMARCA4, SMARCC1, SMIM29, SNX27, SORCS2, SPANXA2, SPINK4, SPOCD1, SPOCK1, SPRY1, SPTAN1, SPTBN2, SRPRB, SRXN1,
ST3GAL1, ST3GAL5, STAU1, STC1, STEAP1, STRA6, SUGT1, SVIP, TAF4, TASP1, TBC1D3D, TBL1X, TBX15, TBX3, TCN1, TENT5A, TFB2M, TFF3, TGFB2, THBD, TIMM44, TIMP2, TIMP3, TLR4, TM7SF3,
TMCC3, TMEM156, TMEM168, TMEM192, TMEM33, TNFRSF10D, TNFRSF11B, TNFSF15, TNNC1, TOMM20, TOMM34, TOP1, TPD52L2, TPST2, TRABD2B, TREM1, TRIM11, TRIM35, TRRAP, TSC22D1, TSLIG3A, TTC13, TTI1, TXLNG, TXNIP,
TYRP1, UCHL5, ULBP3, UNC13A, UPF1, VWA5A, WASL, WDR3, WLS, WNT10B, XPO7, YARS1, YARS2, YTHDF1, YY1AP1, ZBTB18, ZBTB38, ZC3H12A, ZCCHC24, ZEB2, ZFP64, ZMYND8, ZNF503, ZNF512, ZNF551,
ZNF557, ZNF703, ZNF792, ZSWIM6
